# linc00598 experiment 288

Organism: Homo sapiens
Source: LncRNA2Target, expression changes after lncRNA knockdown or overexpression

Genes that go up (63):
FAM114A1, SIRPD, MEGF11, TERF1P4, LOC391509, WBP11P1, MYO1G, ZBTB16, CICP4, LOC388458, ERICH4, PTCHD3P1, LOC643403, PIANP, LLGL2, LOC100129849, EVA1B, XAGE1B, LOC100132769, RPL21P18, FLJ14100, RPL7P46, ADAMTS7P1, TTTY17A, LOC401280,
NKX1-1, UNC13D, LOC652628, LOC644735, MDGA1, NXF2, LOC100131673, FLJ40606, VSTM2B, MIEF2, FSCB, FLJ46309, LOC647904, LOC285929, MASP2, TM4SF1, LOC654235, NET1, SPATA3, LOC731396, CTRB2, SRRM2-AS1, APC, MRPL42P5, LOC728660,
HS6ST1, OR2T2, COL6A4P2, ACVR2B-AS1, CT47B1, GSG1, LOC654023, LOC643768, ATRNL1, SCN2B, LOC441782, LOC645963, CFAP77

Genes that go down (31):
- ABCA15P (ATP binding cassette subfamily A member 15, pseudogene)
- ATF4P4 (activating transcription factor 4 pseudogene 4)
- COX18 (cytochrome c oxidase assembly factor COX18)
- CPEB2-DT (CPEB2 divergent transcript)
- CRISPLD2 (cysteine rich secretory protein LCCL domain containing 2)
- DYDC2 (DPY30 domain containing 2)
- EID3 (EP300 interacting inhibitor of differentiation 3)
- GALR2 (galanin receptor 2)
- GFOD1 (Gfo/Idh/MocA-like oxidoreductase domain containing 1)
- HGD (homogentisate 1,2-dioxygenase)
- HMGN2P6 (high mobility group nucleosomal binding domain 2 pseudogene 6)
- KATNBL1P6 (katanin regulatory subunit B1 like 1 pseudogene 6)
- LOC100128672
- LOC100129101
- LOC100132738
- LOC641788
- LOC643505
- LOC650922
- LOC727934
- LOC729225
- LOC729933
- LOC730535
- MARCHF9 (membrane associated ring-CH-type finger 9)
- MIR29B1 (microRNA 29b-1)
- MRM1 (mitochondrial rRNA methyltransferase 1)
- PCDHGC3 (protocadherin gamma subfamily C, 3)
- PPP1CB (protein phosphatase 1 catalytic subunit beta)
- PRSS45P (serine protease 45, pseudogene)
- SEPTIN12 (septin 12)
- TREX1 (three prime repair exonuclease 1)
- XIAP (X-linked inhibitor of apoptosis)
